Organism: Homo sapiens
Source: Enrichr library LINCS L1000 Chem Pert
Set type: genes differentially expressed after treatment with a drug or compound
Resource: https://clue.io/

Up-regulated or higher (81):
ABCA1, ACTN2, ADAM10, ADH5, ANP32A, APEH, APOE, APOF, ARHGEF6, ARHGEF7, ARID5A, ASB4, ASRGL1, BBLN, BRCA1, C2CD5, C5, CASP6, CCL25, CD209, CD40, CDH3, CDHR1, CGGBP1, CNTN1,
CPD, CSDE1, CYP2W1, DCAF10, DLEC1, DRD2, DSE, DTNA, DYNC2LI1, DYNLT3, EIF6, EMX1, EPN2, EPOR, ERLIN1, FAM13B, FBXL12, FBXO9, FEN1, FRS3, GAR1, GATA3, GDF3, GREM2, GRID2,
GTSE1, H4C1, HAVCR1, HCRTR2, HFE, HOOK2, JUN, KXD1, MAP2K2, MEIS3P1, MTMR7, NBR1, NCR3, NPAS1, NPM1, NPM3, PAX4, PLCE1, PRKAG2, PTK2B, RBM15B, RPA2, SLC19A4P, SNCA, SPR,
TGM2, TPM1, TRIM13, UNC93B1, VIPAS39, WASHC3

Down-regulated or lower (83):
- GFI1B (growth factor independent 1B transcriptional repressor)
- CRNN (cornulin)
- ATP6V1D (ATPase H+ transporting V1 subunit D)
- CD36 (CD36 molecule (CD36 blood group))
- DBR1 (debranching RNA lariats 1)
- PXN (paxillin)
- ATXN2L (ataxin 2 like)
- HCN2 (hyperpolarization activated cyclic nucleotide gated potassium and sodium channel 2)
- CIAPIN1 (cytokine induced apoptosis inhibitor 1)
- BLCAP (BLCAP apoptosis inducing factor)
- TSKU (tsukushi, small leucine rich proteoglycan)
- STAMBP (STAM binding protein)
- GHR (growth hormone receptor)
- CDKN2D (cyclin dependent kinase inhibitor 2D)
- PTPN1 (protein tyrosine phosphatase non-receptor type 1)
- ASAP3 (ArfGAP with SH3 domain, ankyrin repeat and PH domain 3)
- DSG2 (desmoglein 2)
- SATB1 (SATB homeobox 1)
- EEA1 (early endosome antigen 1)
- ALPL (alkaline phosphatase, biomineralization associated)
- LHCGR (luteinizing hormone/choriogonadotropin receptor)
- EIF5A (eukaryotic translation initiation factor 5A)
- HROB (homologous recombination factor with OB-fold)
- NOTCH1 (notch receptor 1)
- KIFBP (kinesin family binding protein)
- PSMD9 (proteasome 26S subunit, non-ATPase 9)
- AHNAK (AHNAK nucleoprotein)
- DNAH3 (dynein axonemal heavy chain 3)
- TP53BP1 (tumor protein p53 binding protein 1)
- FGFR3 (fibroblast growth factor receptor 3)
- DRAM1 (DNA damage regulated autophagy modulator 1)
- L1CAM (L1 cell adhesion molecule)
- CYP2C9 (cytochrome P450 family 2 subfamily C member 9)
- CIZ1 (CDKN1A interacting zinc finger protein 1)
- PHGDH (phosphoglycerate dehydrogenase)
- BOP1 (BOP1 ribosomal biogenesis factor)
- XBP1 (X-box binding protein 1)
- DNAJC9 (DnaJ heat shock protein family (Hsp40) member C9)
- CCL8 (C-C motif chemokine ligand 8)
- CCZ1 (CCZ1 vacuolar protein trafficking and biogenesis associated)
- AQP1 (aquaporin 1 (Colton blood group))
- HBB (hemoglobin subunit beta)
- PLSCR1 (phospholipid scramblase 1)
- RPN1 (ribophorin I)
- BBLN (bublin coiled coil protein)
- NUP133 (nucleoporin 133)
- MAPKAPK2 (MAPK activated protein kinase 2)
- ZC2HC1C (zinc finger C2HC-type containing 1C)
- ARHGAP33 (Rho GTPase activating protein 33)
- EIF3M (eukaryotic translation initiation factor 3 subunit M)
- ARHGAP35 (Rho GTPase activating protein 35)
- GRK3 (G protein-coupled receptor kinase 3)
- SPDL1 (spindle apparatus coiled-coil protein 1)
- SGCB (sarcoglycan beta)
- HTR5A (5-hydroxytryptamine receptor 5A)
- ANXA11 (annexin A11)
- AKT1 (AKT serine/threonine kinase 1)
- TMEM268 (transmembrane protein 268)
- OXA1L (OXA1L mitochondrial inner membrane insertase)
- RFX5 (regulatory factor X5)
- DCAF8 (DDB1 and CUL4 associated factor 8)
- CDK2 (cyclin dependent kinase 2)
- FLAD1 (flavin adenine dinucleotide synthetase 1)
- SUB1 (SUB1 regulator of transcription)
- TSPAN3 (tetraspanin 3)
- GPR88 (G protein-coupled receptor 88)
- PUM2 (pumilio RNA binding family member 2)
- CTAGE11P (CTAGE family member 11, pseudogene)
- CHIC2 (cysteine rich hydrophobic domain 2)
- OXCT1 (3-oxoacid CoA-transferase 1)
- ASIC2 (acid sensing ion channel subunit 2)
- GABRG2 (gamma-aminobutyric acid type A receptor subunit gamma2)
- HOXA11 (homeobox A11)
- CA12 (carbonic anhydrase 12)
- HLA-DOA (major histocompatibility complex, class II, DO alpha)
- APAF1 (apoptotic peptidase activating factor 1)
- NALF2 (NALCN channel auxiliary factor 2)
- AOX1 (aldehyde oxidase 1)
- NR3C1 (nuclear receptor subfamily 3 group C member 1)
- ADRB2 (adrenoceptor beta 2)
- RNMT (RNA guanine-7 methyltransferase)
- GNL3L (G protein nucleolar 3 like)
- CYP2A7 (cytochrome P450 family 2 subfamily A member 7)

Gene list: CPC005 HA1E 24H-thapsigargin-10.0
